Gene list: AD-51-BB90_10uM
Species: Homo sapiens
Database: Harmonizome dataset NIBR DRUG-seq U2OS MoA Box Gene Expression Profiles
Description: Dose=10uM, Sulfisoxazole, Endothelin Receptor Antagonists targeting EDNRA (Novartis, 5344)
Link: https://pubchem.ncbi.nlm.nih.gov/compound/5344
Set type: drug perturbation
Association: gene-drug perturbation associations by differential expression of gene following drug perturbation
Measurement: gene expression by RNA-seq

Increased expression (2):
PPDPF CYP4F2

Decreased expression (1):
ATP6AP1
